Organism: Homo sapiens
Source: Harmonizome dataset CMAP Signatures of Differentially Expressed Genes for Small Molecules
Set type: small molecule perturbation
Association: gene-small molecule associations by differential expression of gene following small molecule perturbation
Measurement: gene expression by microarray

Increased expression (98):
ABCA2 ABHD6 ACBD4 AEN AFG2B AHI1 APBA2 ARAP1 ARHGDIA ARL4C ATAT1 BAIAP2 BCKDHB BCL2L2 C11orf21 CASP2 CAVIN1 CD82 CHST7 DCTN1 DMAC2L DNAJC4 E2F4 EMID1 ERAP1
ERN2 FBXO31 FLOT1 FNDC3A FOXG1 GAS7 GJA9 HDAC5 HOXC5 IDS IFT74 IGHG1 IKBKE IKZF1 IL11 IL17RA IL1B INPP5B IRS2 ITGB1 KCNAB1 KLHL22 LIME1 MBNL3 MCOLN3
MLANA MMP25 NCAPH2 NEDD9 NEK2 NF1 NFKBIB NFYA NLRX1 PALM PARD6B PBX2 PCDHB13 PIDD1 PKNOX2 PLCD1 PMP22 PPIL2 PPP2R3A PTK6 PTPN11 RABEP2 RANBP3 RASAL2 RPL7
SCRN3 SLC48A1 SMARCD1 SNAPC5 SOS2 SPG21 SRP72 SRSF7 STAT1 STX7 TFDP3 TRABD TRIM68 UTP18 VIPR2 WFDC2 WWC2 YIPF4 ZDHHC17 ZFPL1 ZNF134 ZNF253 ZNF552

Decreased expression (100):
ABCC4, ACADSB, ACSF2, ADCY6, AMPD2, ANAPC2, ANKRD40, APBB3, ARHGEF5, ASH1L, B4GALNT1, BAGE, BCL9, CASZ1, CDK5RAP2, CENPQ, CHST12, CIRSR, CLSPN, CORO1A, CPAP, DDIT3, DSCAM, ERO1A, FAAH,
FBRS, FBXL2, FLT4, FMO4, FSD1, FSTL3, GALNT14, GBP2, GLS2, GUSBP3, H2AC14, H2BC10, H2BC9, HIRA, HMOX1, IDI2-AS1, IFT70A, KCNMB4, KLC2, KRABD4, LAMB3, LZTS3, MAP1S, MED9, MFSD12,
MNX1, NCAM2, NDST2, NDUFAF7, NEK11, NPFFR1, NPIPB15, NPY1R, NRSN2, NT5C, OR7E156P, PARG, PELI1, PER3, PGPEP1, PILRB, PLA2G10, PLAC8, PLCG2, PPP1R3C, PTBP2, PTDSS2, RAB4B, RARS1, RGS19,
RIBC2, RPAP1, S100A4, SH2D4A, SLC20A2, SLC25A23, SLC35C1, SNAPC2, SOX12, SPIDR, STX5, SUZ12P1, SYT17, TAF15, TMEM120B, TMEM62, TMUB2, TNKS2, TRMT13, TRNAU1AP, TRPC4AP, TUBA4A, YEATS2, ZNF276, ZNF32

Gene list: moxisylyte-1682
